LJP006 BT20 3H-ZSTK-474-1.11
Homo sapiens, Enrichr library LINCS L1000 Chem Pert

Set type: genes differentially expressed after treatment with a drug or compound
Resource: https://clue.io/

Up-regulated or higher (21):
- ABHD2 (abhydrolase domain containing 2, acylglycerol lipase)
- AKR1C1 (aldo-keto reductase family 1 member C1)
- AKR1C2 (aldo-keto reductase family 1 member C2)
- ARHGAP32 (Rho GTPase activating protein 32)
- BCL6 (BCL6 transcription repressor)
- CDK14 (cyclin dependent kinase 14)
- DEPP1 (DEPP autophagy regulator 1)
- ENPP2 (ectonucleotide pyrophosphatase/phosphodiesterase 2)
- ERBB3 (erb-b2 receptor tyrosine kinase 3)
- FST (follistatin)
- MAN1A1 (mannosidase alpha class 1A member 1)
- MAN2A1 (mannosidase alpha class 2A member 1)
- MAN2B1 (mannosidase alpha class 2B member 1)
- MYBPC1 (myosin binding protein C1)
- NAMPT (nicotinamide phosphoribosyltransferase)
- NEAT1 (nuclear paraspeckle assembly transcript 1)
- PERP (p53 apoptosis effector related to PMP22)
- PLAT (plasminogen activator, tissue type)
- RHOB (ras homolog family member B)
- TIMP3 (TIMP metallopeptidase inhibitor 3)
- ZFP36L2 (ZFP36 like 2 zinc finger CCCH-type)

Down-regulated or lower (15):
- ADO (2-aminoethanethiol dioxygenase)
- BASP1 (brain abundant membrane attached signal protein 1)
- CSRP1 (cysteine and glycine rich protein 1)
- DACH1 (dachshund family transcription factor 1)
- DAPK1 (death associated protein kinase 1)
- FLNB (filamin B)
- FOSL1 (FOS like 1, AP-1 transcription factor subunit)
- HMGN3 (high mobility group nucleosomal binding domain 3)
- MALL (mal, T cell differentiation protein like)
- MAT2A (methionine adenosyltransferase 2A)
- RNASE1 (ribonuclease A family member 1, pancreatic)
- RUNX3 (RUNX family transcription factor 3)
- SLC16A4 (solute carrier family 16 member 4)
- SLC4A4 (solute carrier family 4 member 4)
- TFPI2 (tissue factor pathway inhibitor 2)
